(S)-Crizotinib_NCI-H1573
Homo sapiens, Harmonizome dataset Tahoe Therapeutics Tahoe 100M Perturbation Atlas

(S)-Crizotinib perturbation in NCI-H1573 cell line (Tahoe Therapeutics)

Set type: drug perturbation
Association: gene-drug perturbation associations by differential expression of gene following drug perturbation
Measurement: gene expression by RNA-seq

Increased expression (100):
- EGFR (epidermal growth factor receptor)
- HSP90B1 (heat shock protein 90 beta family member 1)
- FAM13A (family with sequence similarity 13 member A)
- PHLDA1 (pleckstrin homology like domain family A member 1)
- GBE1 (1,4-alpha-glucan branching enzyme 1)
- HSP90AA1 (heat shock protein 90 alpha family class A member 1)
- PYGL (glycogen phosphorylase L)
- DNAJC3 (DnaJ heat shock protein family (Hsp40) member C3)
- NGLY1 (N-glycanase 1)
- BNIP3L (BCL2 interacting protein 3 like)
- FHIP1A (FHF complex subunit HOOK interacting protein 1A)
- LDHA (lactate dehydrogenase A)
- CES1 (carboxylesterase 1)
- NDRG1 (N-myc downstream regulated 1)
- GOLGB1 (golgin B1)
- FTH1 (ferritin heavy chain 1)
- HYOU1 (hypoxia up-regulated 1)
- MKI67 (marker of proliferation Ki-67)
- HELZ (helicase with zinc finger)
- COPA (coat protein complex I subunit alpha)
- PCBP2 (poly(rC) binding protein 2)
- SEC31A (SEC31 homolog A, COPII component)
- HSP90AB1 (heat shock protein 90 alpha family class B member 1)
- TMF1 (TATA element modulatory factor 1)
- ZC3H11A (zinc finger CCCH-type containing 11A)
- ARRDC3 (arrestin domain containing 3)
- AKAP9 (A-kinase anchoring protein 9)
- ZNF292 (zinc finger protein 292)
- BLZF1 (basic leucine zipper nuclear factor 1)
- CAMTA1 (calmodulin binding transcription activator 1)
- MORF4L2 (mortality factor 4 like 2)
- MSN (moesin)
- SEC24D (SEC24 homolog D, COPII component)
- CTNNA1 (catenin alpha 1)
- KCNMA1 (potassium calcium-activated channel subfamily M alpha 1)
- ZNF638 (zinc finger protein 638)
- PDIA3 (protein disulfide isomerase family A member 3)
- SCFD1 (sec1 family domain containing 1)
- LRBA (LPS responsive beige-like anchor protein)
- TMEM39A (transmembrane protein 39A)
- GOLGA4 (golgin A4)
- CSNK1A1 (casein kinase 1 alpha 1)
- TFG (trafficking from ER to golgi regulator)
- BACE2 (beta-secretase 2)
- DYNC1H1 (dynein cytoplasmic 1 heavy chain 1)
- PTEN (phosphatase and tensin homolog)
- RBPJ (recombination signal binding protein for immunoglobulin kappa J region)
- KDM4C (lysine demethylase 4C)
- MACF1 (microtubule actin crosslinking factor 1)
- MON2 (MON2 regulator of endosome-to-Golgi trafficking)
- SUCO (SUN domain containing ossification factor)
- C1D (C1D nuclear receptor corepressor)
- ACBD3 (acyl-CoA binding domain containing 3)
- TBC1D22A (TBC1 domain family member 22A)
- WDR26 (WD repeat domain 26)
- TMEM45B (transmembrane protein 45B)
- VPS13B (vacuolar protein sorting 13 homolog B)
- BLTP1 (bridge-like lipid transfer protein family member 1)
- HUWE1 (HECT, UBA and WWE domain containing E3 ubiquitin protein ligase 1)
- DTNA (dystrobrevin alpha)
- KDM5B (lysine demethylase 5B)
- COG6 (component of oligomeric golgi complex 6)
- ITPR2 (inositol 1,4,5-trisphosphate receptor type 2)
- SOD2 (superoxide dismutase 2)
- HSPA5 (heat shock protein family A (Hsp70) member 5)
- SLC9D1 (solute carrier family 9 member D1)
- FXR1 (FMR1 autosomal homolog 1)
- TMBIM6 (transmembrane BAX inhibitor motif containing 6)
- GFPT1 (glutamine--fructose-6-phosphate transaminase 1)
- UBA6 (ubiquitin like modifier activating enzyme 6)
- RARS1 (arginyl-tRNA synthetase 1)
- FRY (FRY microtubule binding protein)
- CENPF (centromere protein F)
- SEL1L (SEL1L adaptor subunit of SYVN1 ubiquitin ligase)
- TPM3 (tropomyosin 3)
- FAM110C (family with sequence similarity 110 member C)
- ZBTB1 (zinc finger and BTB domain containing 1)
- LANCL2 (LanC like glutathione S-transferase 2)
- EIF4G2 (eukaryotic translation initiation factor 4 gamma 2)
- TMTC2 (transmembrane O-mannosyltransferase targeting cadherins 2)
- USP47 (ubiquitin specific peptidase 47)
- ITGA2 (integrin subunit alpha 2)
- TXNDC11 (thioredoxin domain containing 11)
- N4BP2 (NEDD4 binding protein 2)
- PAPOLA (poly(A) polymerase alpha)
- NBAS (NBAS subunit of NRZ tethering complex)
- UBR5 (ubiquitin protein ligase E3 component n-recognin 5)
- ANO6 (anoctamin 6)
- GPATCH2L (G-patch domain containing 2 like)
- TTC3 (tetratricopeptide repeat domain 3)
- ENTPD7 (ectonucleoside triphosphate diphosphohydrolase 7)
- PHC3 (polyhomeotic homolog 3)
- PPP3R1 (protein phosphatase 3 regulatory subunit B, alpha)
- ERRFI1 (ERBB receptor feedback inhibitor 1)
- ELL2 (elongation factor for RNA polymerase II 2)
- MINDY2 (MINDY lysine 48 deubiquitinase 2)
- ATP11B (ATPase phospholipid transporting 11B (putative))
- DYNC2I1 (dynein 2 intermediate chain 1)
- SMC4 (structural maintenance of chromosomes 4)
- PRRC1 (proline rich coiled-coil 1)

Decreased expression (100):
TMSB10 GAPDH TXNRD1 CEACAM6 TPT1 FTL PTPRM RPS3 RPLP1 MT2A CAV1 RPL35A ANXA2 AKR1C1 LRP1B PTMA B2M ACTG1 CEACAM5 GPRC5A PHLDB2 S100A10 SLC38A1 LMO7 LAMC2
CST3 THSD4 ASPH SEMA3C RNF213 RPS25 RPS24 HERC4 KRT7 RPL37A RPL31 EGR1 RPL34 SEC61G RPS8 PPFIA1 PDE4D CCND1 EFNA5 IFI6 SLC7A11 AHNAK RPS27A HLA-B PKM
OSMR RAB10 CD55 RPS12 RPS6 RPS19 PGK1 KRT8 PRRC2C DOCK5 RPS23 NTN4 H1-0 IER3 RPL19 RAB7A S100A9 LOC112694756 RPS29 NCOA3 EIF1 RPS21 RPLP2 VOPP1 PM20D1
LPP PDLIM5 RPL30 AGAP1 PTGS2 SDC4 KRT18 MAP7 PARP14 RPL12 RPS27 RPL37 S100A11 RICTOR RPL11 RPL36 RIMS2 STAT1 S100A6 NCOA7 ANKRD10 RPL8 RPS17 MGST1 ATP1B1
